GSE40439 Wt-Ctrl Mm Chip Muscle
Homo sapiens, Enrichr library Diabetes Perturbations GEO 2022

Study: GSE40439
Set type: genes differentially expressed in disease samples or models against controls
Resource: https://appyters.maayanlab.cloud/#/Gene_Expression_T2D_Signatures

Down-regulated or lower (178):
ACE, ADAMTSL4, ALAS2, ALDH3B2, AOC3, ARHGAP35, ASB7, ATN1, ATXN2L, BCL2, BEST3, BMP2, BMPR2, BPTF, CACNG7, CAMTA2, CBLL1, CCDC141, CD180, CD276, CEP85L, CHST2, CLDN1, CNTFR, CRTC1,
CRTC2, CSRNP2, CTDSP1, CXCL13, CYFIP2, DACH1, DLG4, DOCK6, DOT1L, EP300, EPAS1, EPN1, FAM168A, FBRS, FBRSL1, FBXO31, FOXJ2, FRRS1, FZD7, GABRA1, GABRR1, GAMT, GATAD1, GJC3, GLIS2,
GSK3A, HAS2, HCN4, HIPK2, HMCN1, HOXC4, HOXC5, HOXC8, IDUA, INHA, IRX3, JMY, KCNA2, KCNA5, KCNF1, KLF4, KLHL29, KMT2D, KSR1, LACC1, LIX1, LRRC8B, MAF, MAFB, MAN2A2,
MBD6, MED25, MEF2D, MICAL2, MID1, MIDN, MINK1, MLEC, MN1, MUSTN1, MYO18B, MYO9A, MYOZ3, NABP2, NCDN, NFIA, NFIC, NMB, NMBR, NOS1, OVOL2, P3H2, PATL1, PCNX3, PEG10,
PHF2, PIEZO1, PITPNM2, PLA2G5, PLEKHA6, PLXND1, POFUT4, POLR2A, POM121, POU2F1, PPARD, PRKCE, PRR12, PRR27, PRRC2A, PRRC2B, PRRT2, PSMG4, PTF1A, R3HDM2, RAPH1, RASD2, RASGEF1A, RASSF9, RBBP6,
RBM33, RERE, SAMD4B, SCAF1, SCN3B, SETD1A, SETD1B, SFMBT1, SH3BGRL3, SIK3, SLC15A5, SLC39A2, SLC41A1, SLC6A8, SLC7A8, SORBS2, SORCS1, STIM1, STOX2, STXBP4, SYNGAP1, SYNGR4, SZT2, TAF1D, TCF7L2,
TDRKH, TGFB1, THPO, TK1, TMEM150A, TMEM223, TNS1, TPCN1, TTC28, TULP4, UBALD1, UNC5A, URB2, UTP18, VPS37B, WASF2, WASL, WBP1L, WBP2, WDR62, WIPF1, WIPF2, ZBTB16, ZFHX2, ZFHX3,
ZFP36L1, ZMIZ1, ZMIZ2
